Organism: Homo sapiens
Source: Enrichr library LINCS L1000 Chem Pert
Set type: genes differentially expressed after treatment with a drug or compound
Resource: https://clue.io/

Up-regulated or higher (100):
ABCF2 ACO2 ADCYAP1 AGO2 AKR1A1 AKR1B1 ALDH7A1 AMDHD2 ANGPTL2 AP2S1 APOE AQP1 ARID5B ATP1A1 ATP2B1 ATP2C1 ATPAF2 ATXN10 ATXN7L1 AURKA BAG4 BAP1 C11orf71 C1orf116 CA4
CACNG4 CACNG5 CALM1 CAPN10 CARMIL1 CASP6 CCDC59 CCL5 CD244 CERS4 CHD8 CLDN7 CLN8 COL2A1 COPZ2 CREB3L1 CXCR4 DDX28 DHRS7 DLEC1 EHMT1 EI24 EIF4A1 EPHA3 ESR1
FBXL12 FDFT1 FRY GCAT GOLGA2 GPC1 GPR107 GYPA GZMA H2BC4 HDAC6 HEMK1 HFE HOMER2 HSF1 IPO9 ITPR2 JPT2 KIF5C KLK3 LRPAP1 LSM14A NABP1 NOS3 NR1H2
ODR4 P4HA2 P4HTM PAGR1 PAX8 PHKB PKP3 PNP PRCP PSMD9 PWP1 RAC2 RAD50 REG1CP SHB SMNDC1 SYK TAF1A TAF4 TCERG1 TMCO1 TOMM70 TSKU UBQLN2 UGCG

Down-regulated or lower (40):
ACAA2, AHCYL2, ALDH6A1, ALG12, AMZ2, CABP5, CD52, CD53, CD55, COX7C, CPA2, DICER1, DSP, EID1, ELK4, EPS8, FERMT2, FZD9, GABRP, HBS1L, HFE, HUS1, IFNA14, IGF2R, INF2,
ING1, ITGB3, KNL1, MIIP, NPBWR2, NR2F6, PMP22, PMPCA, PNLIPRP2, PRY, PTPRC, RARB, ST3GAL6, TBP, TNFAIP8

Gene set: CPC002 PC3 6H-BRD-K80348542-10.0
